Organism: Homo sapiens
Source: Enrichr library LINCS L1000 Chem Pert
Set type: genes differentially expressed after treatment with a drug or compound
Resource: https://clue.io/

Up-regulated or higher (107):
CD59 FOLR1 FCGR2C H2BC9 RGS5 AQP9 ENPEP RARRES2 IFITM1 TUSC3 ENSA APLP2 CD81 AQP1 LRPAP1 PGGHG MSX1 CHRDL1 DUSP10 TPP1 WFDC2 PDGFRA LAMP2 FRZB DNPH1
PTGDS MDFIC TLR4 SLIT2 CYB5A COX8A IFI27 MFAP2 RETREG1 PDGFD CFI CYP2J2 MAN2B1 CDKN2A FASTKD5 GRIA2 ECM1 CLIC2 GAA MCL1 LAMP1 EPHB2 COLEC12 H2BC12L SERPING1
SELENBP1 PTGS1 H2BC12 F12 C2 ACOT7 SPINT2 GSTP1 METRN AAMDC IFIT1 EGFL6 CAPG SLC67A1 GPX3 MXI1 TGM2 ALDH1A3 GDE1 CDKN1C FADS1 IFITM3 EIF5A CD47 PDK4
IFI6 PLAT EMP3 H1-2 ALG8 FGF13 COCH F2R OLFM4 PENK CKB SOCS2 RPA3 ISG15 NR3C1 KCNMA1 STC1 CD151 ENO1 CHI3L1 UQCRQ RAB11FIP1 GUCY1A1 HGF PRAF2
COL1A1 THY1 BSG TIMP3 IDS GPX1 EIF4G3

Down-regulated or lower (65):
- ACSL3 (acyl-CoA synthetase long chain family member 3)
- AKR1B10 (aldo-keto reductase family 1 member B10)
- AKR1C2 (aldo-keto reductase family 1 member C2)
- ALDH3A1 (aldehyde dehydrogenase 3 family member A1)
- ATMIN (ATM interactor)
- ATP1B1 (ATPase Na+/K+ transporting subunit beta 1)
- AUTS2 (activator of transcription and developmental regulator AUTS2)
- BTG1 (BTG anti-proliferation factor 1)
- CANT1 (calcium activated nucleotidase 1)
- CCNA2 (cyclin A2)
- CCNB2 (cyclin B2)
- CD164 (CD164 molecule)
- CDC20 (cell division cycle 20)
- CEBPZ (CCAAT enhancer binding protein zeta)
- DDIT4 (DNA damage inducible transcript 4)
- DNAJA1 (DnaJ heat shock protein family (Hsp40) member A1)
- DNAJB1 (DnaJ heat shock protein family (Hsp40) member B1)
- DUSP6 (dual specificity phosphatase 6)
- ELF5 (E74 like ETS transcription factor 5)
- FCGBP (Fc gamma binding protein)
- GPRC5A (G protein-coupled receptor class C group 5 member A)
- HLA-DPA1 (major histocompatibility complex, class II, DP alpha 1)
- HSP90AB1 (heat shock protein 90 alpha family class B member 1)
- HSPA8 (heat shock protein family A (Hsp70) member 8)
- HSPD1 (heat shock protein family D (Hsp60) member 1)
- IGF1R (insulin like growth factor 1 receptor)
- IVNS1ABP (influenza virus NS1A binding protein)
- JMJD6 (jumonji domain containing 6, arginine demethylase and lysine hydroxylase)
- KLF5 (KLF transcription factor 5)
- KRT14 (keratin 14)
- KRT15 (keratin 15)
- KRT17 (keratin 17)
- KRT23 (keratin 23)
- LBR (lamin B receptor)
- MAFF (MAF bZIP transcription factor F)
- MARCKS (myristoylated alanine rich protein kinase C substrate)
- MSMB (microseminoprotein beta)
- MUC5AC (mucin 5AC, oligomeric mucus/gel-forming)
- NFIB (nuclear factor I B)
- NR2F6 (nuclear receptor subfamily 2 group F member 6)
- OPN3 (opsin 3)
- PACSIN3 (protein kinase C and casein kinase substrate in neurons 3)
- PCNA (proliferating cell nuclear antigen)
- PDE4B (phosphodiesterase 4B)
- PDS5A (PDS5 cohesin associated factor A)
- PNP (purine nucleoside phosphorylase)
- PTX3 (pentraxin 3)
- RGS2 (regulator of G protein signaling 2)
- RRP1B (ribosomal RNA processing 1B)
- S100P (S100 calcium binding protein P)
- SETX (senataxin)
- SLC6A14 (solute carrier family 6 member 14)
- SUV39H1 (SUV39H1 histone lysine methyltransferase)
- SYNCRIP (synaptotagmin binding cytoplasmic RNA interacting protein)
- TCP1 (t-complex 1)
- TFAP2C (transcription factor AP-2 gamma)
- TIMM9 (translocase of inner mitochondrial membrane 9)
- TJP2 (tight junction protein 2)
- TMEM100 (transmembrane protein 100)
- TOB1 (transducer of ERBB2, 1)
- TOP2A (DNA topoisomerase II alpha)
- TXLNA (taxilin alpha)
- XBP1 (X-box binding protein 1)
- YKT6 (YKT6 vesicular SNARE protein)
- ZHX2 (zinc fingers and homeoboxes 2)

Set: LJP009 HCC515 24H-saracatinib-10
